CPC011 A549 24H-irinotecan hydrochloride trihydrate-10.0
Homo sapiens, Enrichr library LINCS L1000 Chem Pert

Set type: genes differentially expressed after treatment with a drug or compound
Resource: https://clue.io/

Up-regulated or higher (62):
- HEBP1 (heme binding protein 1)
- FPGS (folylpolyglutamate synthase)
- ABCC3 (ATP binding cassette subfamily C member 3)
- GAPDH (glyceraldehyde-3-phosphate dehydrogenase)
- STXBP1 (syntaxin binding protein 1)
- DDIT4 (DNA damage inducible transcript 4)
- CNOT4 (CCR4-NOT transcription complex subunit 4)
- NET1 (neuroepithelial cell transforming 1)
- SUGCT (succinyl-CoA:glutarate-CoA transferase)
- P4HTM (prolyl 4-hydroxylase, transmembrane)
- ESR1 (estrogen receptor 1)
- GPATCH8 (G-patch domain containing 8)
- CAMK2G (calcium/calmodulin dependent protein kinase II gamma)
- GNL3L (G protein nucleolar 3 like)
- CCDC25 (coiled-coil domain containing 25)
- FAS (Fas cell surface death receptor)
- SOX4 (SRY-box transcription factor 4)
- GMDS (GDP-mannose 4,6-dehydratase)
- CLSPN (claspin)
- ATP2B2 (ATPase plasma membrane Ca2+ transporting 2)
- DAG1 (dystroglycan 1)
- AP1M2 (adaptor related protein complex 1 subunit mu 2)
- CEP83 (centrosomal protein 83)
- CCNF (cyclin F)
- APOE (apolipoprotein E)
- DGCR6L (DiGeorge syndrome critical region gene 6 like)
- KLRC3 (killer cell lectin like receptor C3)
- RBMX (RNA binding motif protein X-linked)
- ASB4 (ankyrin repeat and SOCS box containing 4)
- AKR1D1 (aldo-keto reductase family 1 member D1)
- DYNC2LI1 (dynein cytoplasmic 2 light intermediate chain 1)
- NCKAP1 (NCK associated protein 1)
- ENC1 (ectodermal-neural cortex 1)
- CDH6 (cadherin 6)
- DDB2 (damage specific DNA binding protein 2)
- ELAVL2 (ELAV like RNA binding protein 2)
- CCDC177 (coiled-coil domain containing 177)
- CASC3 (CASC3 exon junction complex subunit)
- TATDN2 (TatD DNase domain containing 2)
- CDC40 (cell division cycle 40)
- ANK2 (ankyrin 2)
- CAPZA2 (capping actin protein of muscle Z-line subunit alpha 2)
- DTNA (dystrobrevin alpha)
- NR1H2 (nuclear receptor subfamily 1 group H member 2)
- DDX3X (DEAD-box helicase 3 X-linked)
- EPRS1 (glutamyl-prolyl-tRNA synthetase 1)
- KDM6A (lysine demethylase 6A)
- CASP10 (caspase 10)
- ABCA2 (ATP binding cassette subfamily A member 2)
- ABHD2 (abhydrolase domain containing 2, acylglycerol lipase)
- ARL4A (ARF like GTPase 4A)
- AFM (afamin)
- LOXL1 (lysyl oxidase like 1)
- KLF3-AS1 (KLF3 antisense RNA 1)
- ZNF287 (zinc finger protein 287)
- RPS6KA1 (ribosomal protein S6 kinase A1)
- GDF10 (growth differentiation factor 10)
- ATP2A3 (ATPase sarcoplasmic/endoplasmic reticulum Ca2+ transporting 3)
- H3C8 (H3 clustered histone 8)
- CALCB (calcitonin related polypeptide beta)
- ARFRP1 (ARF related protein 1)
- ASMTL (acetylserotonin O-methyltransferase like)

Down-regulated or lower (72):
- ABCC6 (ATP binding cassette subfamily C member 6)
- ADGRE3 (adhesion G protein-coupled receptor E3)
- ANK1 (ankyrin 1)
- APEH (acylaminoacyl-peptide hydrolase)
- APMAP (adipocyte plasma membrane associated protein)
- ATP6V1D (ATPase H+ transporting V1 subunit D)
- AZGP1 (alpha-2-glycoprotein 1, zinc-binding)
- CACNG2 (calcium voltage-gated channel auxiliary subunit gamma 2)
- CAPRIN1 (cell cycle associated protein 1)
- CCKAR (cholecystokinin A receptor)
- CCL4 (C-C motif chemokine ligand 4)
- CDC14A (cell division cycle 14A)
- CDC14B (cell division cycle 14B)
- CDHR5 (cadherin related family member 5)
- CEP68 (centrosomal protein 68)
- CLIP1 (CAP-Gly domain containing linker protein 1)
- CLU (clusterin)
- COIL (coilin)
- COL10A1 (collagen type X alpha 1 chain)
- COX7A2 (cytochrome c oxidase subunit 7A2)
- COX7B (cytochrome c oxidase subunit 7B)
- CPA2 (carboxypeptidase A2)
- CRBN (cereblon)
- CREB1 (cAMP responsive element binding protein 1)
- CRYBB1 (crystallin beta B1)
- DCAF11 (DDB1 and CUL4 associated factor 11)
- DDX27 (DEAD-box helicase 27)
- DNAJC6 (DnaJ heat shock protein family (Hsp40) member C6)
- DOCK6 (dedicator of cytokinesis 6)
- DPF2 (double PHD fingers 2)
- EDA2R (ectodysplasin A2 receptor)
- ENPP1 (ectonucleotide pyrophosphatase/phosphodiesterase 1)
- ENSA (endosulfine alpha)
- EPB41L1 (erythrocyte membrane protein band 4.1 like 1)
- ETF1 (eukaryotic translation termination factor 1)
- FERMT2 (FERM domain containing kindlin 2)
- GATA1 (GATA binding protein 1)
- GINS3 (GINS complex subunit 3)
- GJD2 (gap junction protein delta 2)
- GUCY1A2 (guanylate cyclase 1 soluble subunit alpha 2)
- HDC (histidine decarboxylase)
- HLA-DRA (major histocompatibility complex, class II, DR alpha)
- HOXB8 (homeobox B8)
- IGHM (immunoglobulin heavy constant mu)
- IL22RA1 (interleukin 22 receptor subunit alpha 1)
- ITCH (itchy E3 ubiquitin protein ligase)
- LSM14A (LSM14A mRNA processing body assembly factor)
- MARS1 (methionyl-tRNA synthetase 1)
- MIA2 (MIA SH3 domain ER export factor 2)
- NALF2 (NALCN channel auxiliary factor 2)
- NENF (neudesin neurotrophic factor)
- NPEPL1 (aminopeptidase like 1)
- NR0B1 (nuclear receptor subfamily 0 group B member 1)
- NR0B2 (nuclear receptor subfamily 0 group B member 2)
- NRP1 (neuropilin 1)
- PKLR (pyruvate kinase L/R)
- PROS1 (protein S)
- PTGDR (prostaglandin D2 receptor)
- REEP4 (receptor accessory protein 4)
- RPA1 (replication protein A1)
- RPAP1 (RNA polymerase II associated protein 1)
- RPL18 (ribosomal protein L18)
- RREB1 (ras responsive element binding protein 1)
- SOX11 (SRY-box transcription factor 11)
- SYNRG (synergin gamma)
- TALDO1 (transaldolase 1)
- TANC2 (tetratricopeptide repeat, ankyrin repeat and coiled-coil containing 2)
- TBC1D1 (TBC1 domain family member 1)
- TMEM230 (transmembrane protein 230)
- WNT7A (Wnt family member 7A)
- WSB2 (WD repeat and SOCS box containing 2)
- XPNPEP2 (X-prolyl aminopeptidase 2)
